Gene set: Benzoic Acid-1700 mg/kg in CMC-Rat-Liver-1d
Species: Rattus norvegicus
Database: Enrichr library DrugMatrix
Set type: genes differentially expressed in rat or human cells and tissues after a compound
Resource: https://ntp.niehs.nih.gov/drugmatrix/

Up-regulated or higher (311):
Abat, Abcb11, Abcc2, Abcc6, Acaa1b, Acaa2, Acaca, Acadl, Acads, Acly, Acox1, Adi1, Afg3l2, Ak3, Akr1a1, Akr7a3, Akt1, Alad, Ankrd46, Aox1, Ap2m1, Apoa2, Apoc1, Apoe, Asb8,
Asgr1, Atp2b1, Atp5mc1, Atp5pb, Azgp1, Bag3, Bola1, Bri3, Bsg, C13h1orf115, C1qbp, C4bpa, C4bpb, C7h8orf82, C9h2orf69, Ca3, Calm2, Cavin3, Ccdc47, Ccl2, Cdh1, Cdip1, Cdipt, Cdv3l1, CES5,
Cfi, Chchd3, Cldn3, Cltc, Cnn3, Col18a1, Copa, Copb2, Cope, Cops4, Cops6, Copz2, Cox18, Cox5a, Cp, Cpn1, Cr1l, Ctnnbl1, Ctsc, Cxcl11, Cxxc5, Cyb5a, Cyp2c11, Cyp2c6, Cyp2f4,
Cyp4f6, Cyp7a1, Dazap1, Dcxr, Ddc, Decr1, Dennd5a, Derl1, Diaph1, Dis3l, Dlc1, Dmgdh, Dnpep, Dpp4, Dram2, Dsp, Echdc2, Eef2, Ehhadh, Eif5b-ps1, Emc3, Enpep, Ephx1, Erlin1, Esd,
Exosc4, Exosc5, Fads1, Fasn, Fbp1, Fbxo9, Fbxw5, Fgfr2, Fmo5, Ftcd, Fth1, Furin, Gamt, Gars1, Gbe1, Gc, Gcgr, Gclm, Gdi2, Glul, Gne, Golga7, Gpat4, Grhpr, Gspt1,
Gsta2, Gstm1, Gstp1, Gys2, Haao, Hadh, Hadhb, Hao2, Herpud1, Hmgn1, Hnrnpk, Hnrnpm, Hrg, Hsd17b2, HSD3B, Hsd3b7, Hspa5, Hspa8, Immt, Ip6k1, Irak1, Irf2bpl, Isca1, Itih3, Ivd,
Jade1, Kank1, Kat2b, Khk, Klkb1, Ldhal1, LOC100125365, LOC364802, Lrpprc, Macrod1, Macroh2a1, Man2c1, Mbl1, Mdh2, Med25, Mgat4b, Mgst1, Mpnd, Mpst, Mrps23, Mrps35, Mst1, Mtarc1, Mtarc2, Mxd4,
Myh9, Ndufa5, Ndufb10, Net1, Nherf1, Nipsnap1, Nipsnap3a, Nlgn2, Nme2, Nnt, Nomo1, Nop53, Npc2, Npm1, Nr1h4, Nsun2, Ntmt1, Oaf, Os9, Osgin1, P4hb, Pacc1, Pcbp1, Pcsk6, Pdk1,
Pemt, Pgam1, Pgcka1, Pgk1, Pgrmc1, Pigr, Pklr, Plbd2, Plg, Plpbp, Pon1, Ppfibp1, Prdx1, Prelid1, Proc, Psmb7, Psmc1, Psmc2, Psmc4, Psmd2, Psme1, Psme2, Ptgr1, Rack1, Rbis,
Rbm39, Rbp1, Rdh7, Reep6, Retsat, Rfc1, RGD1561181, RGD1564906, RGD1565157, Rmnd5a, Rnf128, Rnf130, Rpl10, Rpl10a, Rpl29, Rpl39, Rps19, Rps3a, Rps6, Rpsa, Rreb1, Sdc2, Sdf4, Sdhb, Sec63,
Sephs1, Serpina10, Serpina3m, Serpina3n, Serping1, Sft2d2, Shfl, Shmt2, Slc10a1, Slc25a10, Slc27a2, Slc2a2, Slc37a4, Slc38a3, Snx5, Sod1, Spcs3, Spp2, Srd5a1, Stap2, Stard10, Stat3, Stbd1, Stradb, SULT1C1,
Sult2a1, Swi5, Tarbp2, Tardbp, Tcp1, Tln1, Tmed7, Tmed9, Tmem150a, Tmem205, Tor1aip1, Tpt1, Tspan12, Tst, Ttc19, Tubb4b, Ubl3, Ugdh, Ugp2, UGT1A6, Ugt2b15, Uqcrc2, Urah, Urod, Use1,
Vegfa, Vps25, Vrk3, Vtn, Wbp1l, Wbp2, Wdr83os, Wsb2, Xpo7, Xylb, Zfp36l1

Down-regulated or lower (289):
Rps8, Ndufa3, Tspan31, Mtch2, Hmga2, Ran, Aadat, Ltap1, Clp1, Babam2, Rpl32, Gstt3, Ccl6, Cox14, Slc40a1, RT1-Da, Baat, Ghdc, Aldh3a2, Smim26, Hsbp1, Hikeshi, Psma5, Cops9, Serp1,
Hibadh, Vamp5, Cstb, Igfbp3, Crot, Psma6, Mrps11, Rcl1, Avpr1a, Bmal1, Marchf6, Nrep, Dio1, Sf3b2, Prdx4, Ccdc126, Atp5mc3, Thada, Cd1d1, Atp5f1c, Tmem14c, Orm1, St3gal6, Acsl1, Sc5d,
Mgat3, Brk1, Ppif, Rpl6, Prl3a1, Cisd1, Selenop, Puf60, Isca2, Sult1e1, Tmpo, Nap1l4, Ahcy, Adhfe1, Amfr, Rad23b, Akap4, Tat, Eci3, Kynu, Canx, Selenow, Gnpnat1, Tmem208, Polg2,
Mrps5, Pabir1, Cth, Rps10, Icam1, Nfe2l2, Oas1k, Clcn1, Kcne2, Ephx2, Nudt7, Commd6, Ibsp, Ndufb11, Gsta3, Asgr2, Yipf1, Ttc13, Cmpk1, Pigu, Washc3, Mcee, Med21, Rps11, Tnfrsf9,
Smim14, Timm8a1, Lage3, Adtrp, Dhrs1, Pmvk, C5l1, Mrpl53, Rnf10, Cxcl12, C1qc, Atp5f1a, Map2k5, Adss2, Kcna2, Napa, Tsku, Hsd17b6, Rab29, C18h18orf32, Echs1, Ces1c, Aldh6a1, Cideb, Mrps7,
Acsl4, Cdo1, Apoa5, Gldc, Tmem256, Cox7a2l, Selenoh, Faap24, Popdc2, Prph, Alb, Mif, Pnrc1, Glod5, Rraga, Glod4, Insig2, Cyp3a18, Srsf5, Cdh17, Cdc50a, Rarres2, Cox7b, Sec11a, Fmc1,
Nit1, Chmp5, Pnp, Mrpl41, Comt, Fcna, Gnmt, Clpx, Cd302, Eif5, Tmem50a, Pck1, Uqcc2, Tprg1l, Perp, Gjb1, Pts, Nit2, Bach1, Mogs, Cyp2a2, Lrpap1, Hsd17b10, Sult1a1, Pxmp2,
Tbca, Lamtor4, Dus1l, Tmem126a, Bzw1, Lamp2, Magt1, Depp1, Mrps12, Msrb1, Timm10, Pah, Ppcs, Fetub, Rida, Dusp7, G0s2, Rab38, Adipor2, Ube2z, Fkbp11, Creld2, Ube2l6, Tmed10, Gabarap,
Pccb, Stmp1, Acadvl, Nptxr, Papss2, Mal2, C1qa, Pttg1ip, Atp6v0b, Ang, Atp1b1, Smad5, Chordc1, Rnf8, Ciao2a, Ppa1, Mat1a, Tgoln2, Mgmt, Hp, Acox2, Ppie, Zfyve21, Manf, Pecr,
Pgap6, Bckdhb, Agpat2, Sumo3, Lmbrd1, Smpdl3a, Slc25a25, Akr1c14, Cdc42, Cks1b, Arf4, Psmb4, Banf1, Mpc1, Rps17, Slco1a1, Fabp7, Nqo1, Rnase4, Wfdc2, Cpb2, Eef1b2, RGD1309362, As3mt, Sdf2l1,
Sert1, Selenof, Msmo1, Tacr1, Vps51, Prodh1, Nedd8, Zc3h15-ps3, Cyp2e1, Rab5if, Sds, Cyp1a2, Itih4, Pxmp4, Tsc22d1, Sec22b, Cyp2c22, Prodh2, Sar1b, Cul3, Ddx27, Ppp1r3c, Chst10, Chpt1, Adh1c,
Cmbl, Gk, Rpl35a, Txn1, Ndufb8, Pfkfb1, Rcbtb2, Serpina3c, Yrdc, Cela1, Txnip, Fabp1, Ankrd13c, Cbs
